CRCGN011_HEPG2_24H:M21
Homo sapiens, Harmonizome dataset Carcinogenome Chemical Perturbation Carcinogenicity Signatures

sodium (e)-2-[4-(dimethylamino)phenyl]diazenesulfonate 5.43 um perturbation at 24 h in HEPG2 (Carcinogenome)

Set type: small molecule perturbation
Association: gene-small molecule perturbation associations by differential expression of gene following small molecule perturbation
Measurement: gene expression by L1000 assay

Increased expression (35):
NUDT9 INTS3 LCN2 BACE2 KLHL21 ABCC5 EPHA3 CIAO3 PEX11A DYNLT3 AMDHD2 FPGS SSBP2 TIAM1 PCDHB11 GPATCH8 CYP20A1 PTK2 COL11A1 MCM3 ACBD3 JADE2 ABCG5 COPS7A NOSIP
PHKA1 RFNG BAAT IKZF1 OLFM4 CUL1 MMP8 EMC8 GRTP1 MTTP

Decreased expression (21):
- HEATR1 (HEAT repeat containing 1)
- CCDC86 (coiled-coil domain containing 86)
- LDHD (lactate dehydrogenase D)
- CD320 (CD320 molecule)
- DNAJA3 (DnaJ heat shock protein family (Hsp40) member A3)
- ITGAE (integrin subunit alpha E)
- TARBP1 (tRNA guanosine 2 -O-methyltransferase TARBP1)
- TLCD3A (TLC domain containing 3A)
- PKIG (cAMP-dependent protein kinase inhibitor gamma)
- PEG10 (paternally expressed 10)
- SNX11 (sorting nexin 11)
- NRIP1 (nuclear receptor interacting protein 1)
- TCERG1 (transcription elongation regulator 1)
- GRWD1 (glutamate rich WD repeat containing 1)
- IL13RA1 (interleukin 13 receptor subunit alpha 1)
- PLEKHJ1 (pleckstrin homology domain containing J1)
- CCL22 (C-C motif chemokine ligand 22)
- SLC35F2 (solute carrier family 35 member F2)
- SH2D2A (SH2 domain containing 2A)
- TSPYL1 (TSPY like 1)
- ADORA2A (adenosine A2a receptor)
